ROS1 knockdown 96h A375
Homo sapiens, Enrichr library L1000 Kinase and GPCR Perturbations

Set type: genes differentially expressed after knockdown, knockout, mutation or overexpression of the named gene
Resource: https://clue.io/

Up-regulated or higher (300):
AAK1, ACKR5, ACTR8, ADAM22, ADAM7, ADAMTS6, ADARB2, ADCK2, ADRA1A, AGGF1, ANKMY1, ANKRD36, APBA2, APOF, ATG10, B3GALT5, BCKDHB, BET1L, C13ORF41, C1orf159, C2orf42, CACNA1G, CAPN10, CBLB, CD160,
CD84, CDH20, CDKL1, CDKL3, CEP104, CEP290, CEP97, CFAP410, CHD2, CHRNA10, CHRNB3, CLEC4M, CLSPN, COPB2, CRISP1, CROCCP3, CRYBB2P1, CYLC1, DBF4B, DELE1, DGCR6L, DGKE, DHODH, DNASE1, DUSP21,
EDDM3B, EEF1A1, EFNA5, ELP6, ELSPBP1, EPO, ETV3, F11, FAM204A, FBXO4, FCN2, FER1L4, FETUB, FLJ11292, GAGE1, GALNT8, GAS8-AS1, GCDH, GCKR, GFOD2, GJA9, GNRH1, GOLGB1, GOSR2, GPATCH4,
GPR173, GPR50, GPX5, GRTP1, HAUS5, HCG4B, HCN4, HCRTR2, HDAC6, HIF3A, HLA-DRB4, HOXA2, HS3ST3B1, HUS1, HYDIN, IBA57, IFNW1, IL17A, IL3, IL9, INPP1, INSL5, INSL6, INTS3, IRGQ,
KAT2A, KCNC2, KCNE1, KDM8, KERA, KIAA0319, KIAA1654, KIF25-AS1, KIRREL1, KLHL25, KRTAP1-3, KRTAP2-4, LCAT, LHX1, LINC00474, LOC100093698, LOC100131825, LOC100287483, LOC100507164, LOC145678, LOC157562, LOC202181, LOC284244, LPA, LPAL2,
LRRN2, LRTM1, LY6G6E, MAGEL2, MASP2, MAU2, MC3R, MCF2, MIP, MKRN2, MKRN3, MKRN7P, MPHOSPH10, MTERF4, MTRF1L, MYO3A, MYO7B, MZF1, NACA, NDUFAF5, NEU2, NEUROD2, NIPAL3, NKX2-5, NOL10,
NPVF, NRDE2, NSUN5, NSUN5P2, NT5M, NUFIP1, OCLM, OR2F2, OR7E19P, OR7E24, PAK4, PARG, PAX3, PCDH11X, PCDHA2, PCDHGB6, PCGF3, PDE6A, PDE6B, PDHX, PDX1, PIK3C3, PIK3R4, PITPNM3, PKD2L2,
PKDREJ, PMCHL1, PMS2P2, PMS2P3, POU6F2, PPARA, PPIA, PPP1R2C, PPP4R3B, PRDM9, PRKG1, PROZ, PRPF38B, PSG11, PSMD9, PURG, PVT1, RAB40A, RAD21L1, RAE1, RAG2, RANBP10, RAP1GAP, RAPSN, RBM25,
RECQL5, RFXAP, RHCE, RHD, RIMS1, RNF40, RNF6, RNMT, RNPS1, ROS1, RPL13A, RPL23A, RPL3, RPL37, RPS18, RPS19, RPS20, RPS23, RPS4X, RPSA, RRN3P1, RUNX1, S1PR5, SCN7A, SEC23IP,
SETD4, SGCD, SLC11A2, SLC24A1, SLC25A21, SLC25A4, SLC26A10P, SLC28A2, SLC29A3, SMG7-AS1, SNTG2, SPAG11B, SPATA31C2, SPATA6L, SPHK2, SPIN2A, SRD5A2, SUPT20H, SUV39H1, SUV39H2, TAF1C, TAS2R3, TBC1D29P, TBC1D2B, TECTA,
TEF, TEX13A, TEX15, TFAP2A, THPO, TJAP1, TLL1, TLL2, TMPRSS15, TNKS, TPT1, TRGV5, TRMT44, TRMT9B, TRPC4, TRPV1, TRPV5, TSC2, TSSK1B, TULP2, URB1, UTP14A, VN1R1, VPS50, WDR33,
WSCD2, XCR1, XYLB, ZCCHC4, ZNF202, ZNF214, ZNF221, ZNF224, ZNF225, ZNF235, ZNF384, ZNF440, ZNF460, ZNF471, ZNF549, ZNF550, ZNF696, ZNF764, ZNF783, ZNF79, ZNF839, ZNF862, ZPR1P1, ZXDB, ZZEF1

Down-regulated or lower (300):
PANK4, CIRBP, SSNA1, TMED5, KLF8, DHRS12, RPLP1, TACR1, RPS29, SMAD3, AOC2, MAPK4, ZFR2, VAPB, ITGB3, BCL2L10, GABRB3, ZNF507, DCUN1D4, PC, MAPKAPK3, TBL1Y, ACTL6B, FGF16, TFEB,
ATP8B3, PFKFB2, PRKCD, ZBTB7B, NEUROG1, MAPK1, TBX19, FGF6, NKX2-1, CPLX2, LZTS1, CCDC134, FNDC8, EYA3, KRT83, H2AX, INO80B, CDKN2D, LGALS13, BLVRA, GRM2, PCDHA3, CHAD, RGS6, CHRM2,
LOC730227, TAF6L, OR52A1, FFAR2, TMED10, PLA2G6, LOC100130741, GFRA3, GJB4, AMBN, CABYR, BLTP3B, TRD, NLRP1, CSRNP3, GJA5, H2BC14, RASA1, RASL10A, PLEKHH3, HTR5A, GJA4, ADAM8, CNDP2, SETD1A,
SLC22A13, OR10C1, MGAT4C, FEV, PCDHA5, GPR21, SLC33A1, ZBTB25, GH2, PRKCG, LARGE1, ADGRF1, FAM120A, CEACAM3, KLF17P1, IFNA6, OR7A10, ELL, KIF20A, C2CD2L, GLP1R, KCNIP2, TBX5, KCNJ4, DRD3,
SSUH2, VAMP4, ECE1, PFKFB4, ITGB5, LENEP, VSTM4, KIR3DX1, VNN2, NECAB2, ANXA7, PTP4A2, CNNM1, RAB30, PPARD, PEX14, CRYBA2, HRH2, MELTF, PKD2L1, RPS24, PSPN, MUSK, PREX2, PCYOX1,
BMP2K, CXCR1, TPSD1, CXCR3, PCYT1B, EWSR1, SLCO5A1, L2HGDH, NOL4, VPS13D, NKX6-1, RPS15A, GPT, BCL2, TNFSF8, MAN1A2, PRKAA2, RPL32, DNAJA3, ST8SIA2, NFKB2, IQSEC2, SNX27, RNPEPL1, DDO,
GABRQ, SLC14A2, PPP2R3C, IL36R, PRSS22, GDAP1L1, ACRV1, CSTF1, TG, RXFP3, STX1A, AURKA, GFRA2, CHRNE, GFRA4, NAAA, CCKAR, H4C13, NTN3, PCDH1, TLE3, SHANK2, LIPE, PTGER1, TBXA2R,
PRDM10, PSME2, OR2H1, SNTB2, SYP, KCNV1, SPAG5, PPP1R3A, TFDP1, GPR31, SHOX, NUP93, NT5DC3, NR6A1, ANP32CP, PRORP, ADAM19, FRMD4B, CLDN9, BFSP2, H4C4, MRPS16, ITCH, RBBP9, RNF167,
OPRM1, ZER1, PSIP1, PTTG3P, KLF15, SLC35F6, SIK3, COX8A, TMC7, VGF, PPP1R2, SGPL1, MAPK8IP2, CCNH, STMN3, PSMD4, RGSL1, ATP1A3, GPR12, MAP2K7, CARD10, ARHGEF15, NT5C2, OR5I1, CELSR1,
SMAD9, TICAM1, MARK2, CTNNAL1, NUDT7, ALLC, ACTN3, TAAR3P, PHF2, MAS1, CCR3, TNFSF11, USP46, HTR4, FRAS1, SLC18A1, SYNJ2, ZBTB7C, SBF1, GAPDH, DAPK2, SLC5A12, HTT, PSMB6, RARA,
NEUROG3, ULK4, RET, EEF1AKMT2, MYL7, CYP2F1, ZNF671, ACKR2, GRK3, SHC3, PPP5C, MAPK9, LMTK2, AQP7, TNNI3K, MALT1, KSR1, FMO6P, GOLGA2P5, GRK6, SLC22A2, ABCC6, S100A13, FRS3, MYBPC3,
CREB5, SLC17A1, CASR, PHKB, ADGRE3, TNFSF12, YY2, ZNF710, BTBD7, ZNF143, H4C2, CST8, PCYT1A, FOXN1, COTL1, PTPRN, GALNT2, HTR1A, CACNA1F, GHRH, CUBN, ZNF614, ONECUT1, GTPBP1, MTNR1B
